Gene set: CPC005 HT29 6H-calyculin a-10.0
Species: Homo sapiens
Database: Enrichr library LINCS L1000 Chem Pert
Set type: genes differentially expressed after treatment with a drug or compound
Resource: https://clue.io/

Up-regulated or higher (76):
ABCD3, ADAMTS2, ADH5, APOE, ARHGAP33, ARHGAP35, ARL6IP4, ATP2B1, B9D2, C11orf71, C1orf54, CARMIL1, CASC3, CASP6, CCDC59, CD44, CDC45, CEP164, CHD8, CLINT1, CNTNAP2, COL5A3, CYBA, DBH, DGCR11,
DNAAF2, DPYSL3, DTNA, DUSP4, EDA, EN1, FAM32A, FHL1, GPR107, GTF2E2, H2BC21, HAVCR1, HGD, HINT1, HOMER2, HOXA10, HSPA9, HSPH1, HTR3A, IGHM, ITGB5, ITM2B, KIF18B, LAP3, MELK,
MTMR2, NUP85, OXA1L, PAGR1, POLR1HASP, POU5F1P4, PPCDC, PPP2R5A, PRCP, PRR15L, PSMA7, PTPRF, PWP1, REG1CP, RGS10, SIRT3, SMARCC1, SMYD3, UTP14A, ZBTB3, ZNF839, ZNF84, ZNRF4, ZP2, ZPBP,
ZSCAN12

Down-regulated or lower (53):
- ADD3 (adducin 3)
- AKAP1 (A-kinase anchoring protein 1)
- ALDOA (aldolase, fructose-bisphosphate A)
- AMIGO2 (adhesion molecule with Ig like domain 2)
- APOC4 (apolipoprotein C4)
- APOD (apolipoprotein D)
- ARHGEF2 (Rho/Rac guanine nucleotide exchange factor 2)
- ARSD (arylsulfatase D)
- ASB4 (ankyrin repeat and SOCS box containing 4)
- ASGR2 (asialoglycoprotein receptor 2)
- ATF4 (activating transcription factor 4)
- BABAM2 (BRISC and BRCA1 A complex member 2)
- BBLN (bublin coiled coil protein)
- BCR (BCR activator of RhoGEF and GTPase)
- BMP3 (bone morphogenetic protein 3)
- BRCA2 (BRCA2 DNA repair associated)
- CASKIN2 (CASK interacting protein 2)
- CASP10 (caspase 10)
- CAT (catalase)
- CCL18 (C-C motif chemokine ligand 18)
- CFAP68 (cilia and flagella associated protein 68)
- CORO1A (coronin 1A)
- CST8 (cystatin 8)
- CUL4B (cullin 4B)
- DEFB1 (defensin beta 1)
- DHRS2 (dehydrogenase/reductase 2)
- DHX9 (DExH-box helicase 9)
- DIMT1 (DIM1 rRNA methyltransferase and ribosome maturation factor)
- ESRRA (estrogen related receptor alpha)
- FERMT2 (FERM domain containing kindlin 2)
- GAPVD1 (GTPase activating protein and VPS9 domains 1)
- HNRNPH2 (heterogeneous nuclear ribonucleoprotein H2)
- ICAM2 (intercellular adhesion molecule 2)
- IDH2 (isocitrate dehydrogenase (NADP(+)) 2)
- IFNA2 (interferon alpha 2)
- ITGA8 (integrin subunit alpha 8)
- ITIH3 (inter-alpha-trypsin inhibitor heavy chain 3)
- KCNMA1 (potassium calcium-activated channel subfamily M alpha 1)
- KCNS1 (potassium voltage-gated channel modifier subfamily S member 1)
- LAMA2 (laminin subunit alpha 2)
- LMF2 (lipase maturation factor 2)
- MOG (myelin oligodendrocyte glycoprotein)
- MVB12B (multivesicular body subunit 12B)
- NRF1 (nuclear respiratory factor 1)
- P2RY13 (purinergic receptor P2Y13)
- PLEKHH3 (pleckstrin homology, MyTH4 and FERM domain containing H3)
- PLSCR1 (phospholipid scramblase 1)
- PWP1 (PWP1 homolog, endonuclein)
- TNFAIP8 (TNF alpha induced protein 8)
- ZNF768 (zinc finger protein 768)
- ZNF821 (zinc finger protein 821)
- ZNF83 (zinc finger protein 83)
- ZNF862 (zinc finger protein 862)
